Organism: Homo sapiens
Source: Harmonizome dataset Tahoe Therapeutics Tahoe 100M Perturbation Atlas
Set type: drug perturbation
Association: gene-drug perturbation associations by differential expression of gene following drug perturbation
Measurement: gene expression by RNA-seq

Increased expression (100):
LMO7, INTS6, AKAP13, RNF213, DNAJC15, EPSTI1, EXT1, B2M, NFAT5, GCLC, IFIT2, ZSWIM6, IFIT3, MYO1E, SP100, SMAD3, DST, TJP1, ASPH, LRCH1, LCN2, MACC1, MX2, CTNNA1, TMC5,
MX1, KYNU, IFNGR1, CYP3A5, LIMA1, RIGI, VMP1, SIPA1L2, MCU, HSP90AA1, HKDC1, ELOF1, PDZD8, CATSPERB, SYNE2, IFI6, SIK3, ERN1, LPP, SPTBN1, GULP1, MAP7, RABGAP1L, HIVEP2, EFNB2,
PLSCR2, HSP90AB1, ITGA2, SAMD9, RBM47, FZR1, DSCAM, RSAD2, IFIT1, EPS8, ZNF292, ALCAM, ADAM10, DIP2B, YAP1, EIF2AK2, B4GALT5, SPAG9, C6orf132, DIAPH1, FNDC3B, ETV6, POF1B, APOL1, CXCL8,
PPP1R15A, DSPP, TMEM65, GOLGB1, DDX60L, NABP1, CLOCK, MAN1A1, MT2A, KTN1, RPL21, UBAP2, DPP4, NPM1, RND3, PARP14, ERBIN, ABTB2, DNAJC3, TSC22D1, DUSP10, MYO5B, ARIH1, TNFRSF21, ENO1

Decreased expression (100):
ZMYND8, CHST11, TPT1, H1-0, NDRG1, HSP90B1, HSPA5, SCD, HLA-B, SNTB1, RUNX1, P4HB, EGR1, PARP4, NKD1, RNF43, BTBD9, MBNL2, RHOBTB3, ACTN4, POLR2A, AHNAK, EGLN3, GRK3, GFPT1,
ATP2C2, PTMA, ZKSCAN1, PATJ, TMPRSS4, ITGA6, TOP2A, SREBF2, NPSR1, GNAS, GAPDH, PCK1, DDX17, TXNIP, SEMA4B, HDLBP, HLA-C, TMEM62, DIAPH3, SPATA13, IGF1R, RBM39, PTEN, CANX, HMGB1,
FTH1, IRF1, BHLHE40, MCTP2, RPL35A, RRBP1, SQSTM1, LOC112694756, MKI67, GRAMD2B, ABHD2, LASP1, AHI1, MPHOSPH8, CHD6, ARF1, ZNRF3, UBAC2, VOPP1, AGR2, VDAC1, TNRC6B, TMEM263, BRCA2, MAP3K2,
FUT8, ZMYM2, RPLP1, CLYBL, SPRED2, HDAC4, RAB1A, SMC4, ITPKC, CEP95, CD46, CCNL1, RPL34, STK39, FOXP1, AOPEP, TNS4, PRRC2B, WDR45B, RNF149, NEDD9, GSE1, KDM3A, GRIN2B, CENPF

Set: venetoclax_COLO 205
venetoclax perturbation in COLO 205 cell line (Tahoe Therapeutics)
